# GSE151612 0 V 10 PRACINOSTAT HUMAN

Organism: Homo sapiens
Source: Enrichr library RummaGEO DrugPerturbations 2025
Set type: genes differentially expressed after treatment with a drug or compound
Resource: https://rummageo.com/

Up-regulated or higher (64):
ABCB1, ABCD2, ACO1, ADGRA2, ANKRD6, ARHGEF40, C1orf226, C2CD4C, CADM4, CASKIN1, CAV1, CCDC110, CCDC148, CD1D, CDKL4, CDPF1, CEMP1, CLCN4, COXFA4L3, CTTNBP2NL, CX3CR1, DACT3, DENND2C, DIRAS1, EIF4E3,
ELL2, ELOVL2, ELOVL3, ERBB4, FA2H, FRMPD3, GABARAPL1, GLI1, HBA1, IL17RD, KCNK15, KDM5B, KIAA0513, MYCBP2, NCKAP1, NOS1AP, NR6A1, OTUD1, PGM2L1, PRDM8, PTPRU, RCAN2, SDC1, SDSL, SERPINE1,
SLC31A2, SLFN5, SMTNL1, SPATA18, STX3, STXBP1, TBC1D16, TBX21, TLCD4, TMED7-TICAM2, TMEM121, TMEM132A, TVP23C-CDRT4, ZNF385A

Down-regulated or lower (5):
- TERT (telomerase reverse transcriptase)
- E2F8 (E2F transcription factor 8)
- NSD2 (nuclear receptor binding SET domain protein 2)
- VWCE (von Willebrand factor C and EGF domains)
- ECPAS (Ecm29 proteasome adaptor and scaffold)

Study: GSE151612
